Organism: Homo sapiens
Source: Enrichr library Table Mining of CRISPR Studies
Set type: hits from tables of published CRISPR screens

Genes (27):
TNIP1, ST3GAL1, CD248, GALNT15, MAP1LC3B2, SOX18, RTN4R, PDRG1, TMEM158, PTCH1, ENC1, PRDM16, PLPP3, NDRG1, MEOX1, RHOU, PRR5, KIF26A, HSPA12A, LEF1, FOXS1, HES1, BARHL1, SOSTDC1, MMP11,
ETV6, DNMT3B

Gene list: Gli rh daoy validation target, PMC6166001 (Table1)
Study: PMC6166001
